Gene set: CEP83
Species: Homo sapiens
Database: Harmonizome dataset LINCS L1000 CMAP CRISPR Knockout Consensus Signatures
Description: centrosomal protein 83 (NCBI Entrez Gene Database, 51134)
Link: https://ncbi.nlm.nih.gov/gene/51134
Set type: gene perturbation
Association: gene-gene associations by differential expression of gene A following perturbation of gene B
Measurement: gene expression by L1000 assay

Increased expression (250):
HSPB1, AMIGO2, DNAJA3, HSPA1A, TGFBI, TXLNA, TENT5A, KRT7, BST2, COL15A1, SPINK1, RBPMS, GOLGA8A, DNAJB2, GNAS, APOD, HSPB8, IKBKE, DHRS2, SKIC2, DGKD, SLC38A1, DES, SSBP2, KANK1,
FN1, IFI6, ABCC3, GNA11, AMDHD2, MT1X, SYNM, RFX5, EFR3A, POLG2, PMP22, PSCA, RABEP2, PLPP2, TNC, TBX3, HMOX1, ZMYND8, RGS13, TNS3, IL6, ISG15, NRCAM, SNRNP70, PNISR,
LGALS3BP, PARP12, CHAC1, SLC24A3, CXCL5, SPRED2, SLC7A5, IL13RA2, MYH11, CTSE, NOTCH2NLA, PLXND1, IGF2R, FNDC3B, THBS4, PKD1P1, FGFR1, MMP2, AP3D1, TSC22D2, ELAPOR1, DYNC1LI2, PEG10, TIMP1, MT1H,
HSD17B2, ZBTB35, SLC29A1, NAV2, ANXA5, ANKRD10, GLA, MX1, TRIO, INPPL1, ZHX2, PLOD2, MT1G, MX2, PLCB1, ASNS, RHOBTB3, KRT8, REV3L, RBM26, ATP2B1, TSPYL2, PTPRM, PDE10A, NOAZFP,
L1CAM, CDK5RAP3, CCN3, KLC1, CCNL2, MBOAT7, COL6A2, LUC7L3, MT1F, TGFB1I1, LAMB3, PLAAT3, RSRC2, ZC3H11A, CST3, STX16, ITPR3, CADM1, PRRC2C, ARMCX3, NEAT1, LAMA3, CDK2AP1, HNRNPDL, TNFRSF10B,
FADS3, TOB1, ABCC10, SLC20A1, NPC1, ITGA7, SST, GKN1, SRC, PPFIA1, INPP4B, DIO2, LY6E, MKNK2, PAGE1, CEBPB, CCNG2, PLIN2, HK2, MT1M, MAN2A1, ACADVL, RFTN1, LUM, DDX21,
ZNF91, GBP2, GRIA2, EIF5B, AGR2, RASA4, DYNLL1, CTSA, EPS8, HLA-B, SDC4, HAND2-AS1, SLTM, IGSF1, NPIPA1, VAMP1, DUSP5, SERPING1, REG1A, SAFB2, ENTREP1, UPF3A, PDE8B, MT2A, ITGA3,
IFI44L, ARGLU1, APOB, ABL1, KANK2, TNPO1, ACTB, FNBP4, KCTD5, PAX5, MYC, PIK3R1, GNG11, LSM5, ACTN4, INSR, YTHDC1, LHFPL2, ZNF160, SRSF11, ARHGEF40, CLCN7, MSX1, ARHGEF18, CXCR5,
LMO3, IRS1, ELF1, ERBIN, TFF2, TG, ZCCHC8, SSH3, ABLIM3, HNRNPA1, TTR, STK26, CDIPT, RBM6, NBPF10, SLC75A1, TRIB3, ACTC1, WSB1, FAM13B, STAT6, PMEPA1, SH2B2, MXRA5, PNN,
STXBP2, SQSTM1, PIGG, RNF6, IFI44, SAFB, SLC52A2, CIDEC, USP22, SLC39A14, BCAP31, MCM2, SLCO3A1, ENAH, PHACTR2, SCGB2A2, ATP13A1, SRSF5, LUC7L, DDX3X, ZC3HAV1, SPOCK1, DVL1, TIPARP, EDN3

Decreased expression (250):
S100A9, S100A8, LTF, DEFB1, BBOX1, LCN2, ADO, RGCC, NEBL, TARP, CSTA, LAMP3, BPHL, ID4, TACSTD2, TUBB2A, CETN2, CEACAM8, BPI, RNASE6, PCK1, DEFA4, CCL4, DAXX, MSMO1,
SLPI, MLF1, S100A12, FGFR3, KLK6, CST7, GIMAP4, DCXR, SPON1, C5AR1, MNDA, ARG1, CLC, ITGAM, MAL, LST1, SRGN, ALOX5AP, RNASE1, MMP8, B3GNT2, SLA, EGR2, CLDN10, ENPP4,
SELENBP1, ARL3, TMSB15A, ANG, PDE4B, RNF144A, CHI3L1, VSNL1, HBB, SLC4A4, IMPA2, BPGM, RARRES1, HSD17B8, TSPAN1, FCGR3B, GCA, IDH2, CFI, TYROBP, GUCY1A1, S100P, IDI1, LRRC17, CSRP2,
GPR65, ITGA4, HSD11B2, PI3, HTRA1, AOC1, TCF21, TCTA, MSMB, CLIC5, KIFAP3, RCAN1, SLAMF7, MBOAT2, FAR2, DHCR24, GLO1, GIMAP6, RLIG1, FRMD4B, C1orf54, DHRS9, RGS1, CLDN8, FXYD2,
DAZAP2, RARRES2, ECI2, ANOS1, KLK8, CCNA2, UCHL1, NQO2, IVNS1ABP, EVI2A, ACP5, EXOC5, CLEC4A, CLEC7A, ACAT1, GRB7, KLK10, CYTIP, FGGY, FPR1, PRF1, DDX11, APOO, S100A14, XPO7,
MPP1, FAM107A, SNCA, CYP4F3, CD177, VCAM1, ALDH5A1, PLBD1, CAPG, BGN, DCUN1D4, SELL, AQP9, ST6GAL1, THEMIS2, FMO1, CSGALNACT1, SERPINB6, ADD3, NOX4, S100A7, FAM171A1, H2AC25, MSR1, F2RL1,
LAPTM5, DOCK4, GSTA4, CD69, SLC15A2, ACSM3, NREP, CDH1, HMGCR, CYP4A11, RPA3, GLUL, BIN2, RNF167, MME, FCGR2B, TFR2, HBD, ABHD10, TMEM230, CYBRD1, NCF2, LCP2, IL18RAP, MMP9,
HSD11B1, ECM2, AIF1, GZMA, GUCY1B1, FCGR2A, RASGRP1, PCCA, TMEM176B, GRAMD1C, RAB40B, AMACR, ARL4C, RAPGEF5, STEAP1, BCL2A1, SLC44A4, HIGD1A, IFT27, CD52, ACLY, MRS2, FPR3, RGS10, MYH10,
EIF1AY, BIRC5, GJA1, TBX2, CEACAM6, DCN, TSPAN6, MAGEH1, GATD3, ANKS1B, SGPP1, HSPA2, RAI14, CDC20, HMGCS1, ACOT13, FCN1, BAMBI, ARRB2, CASP1, HOPX, FCER1G, TNFAIP6, CYB5A, IGLL1,
AP2B1, DCK, IFT46, LPAR6, ANXA1, C1QBP, PTPRZ1, CCL5, SLC3A1, HMGB3, NT5DC2, NUDT4, IMPDH2, CUEDC2, H1-2, SPP1, THY1, FKBP1B, GPX1, SORL1, SKIC8, UPB1, KLRB1, PRR5L, PREPL
